# LJP007 A375 24H-quizartinib-10

Organism: Homo sapiens
Source: Enrichr library LINCS L1000 Chem Pert
Set type: genes differentially expressed after treatment with a drug or compound
Resource: https://clue.io/

Up-regulated or higher (62):
ABHD6, ACADVL, AGT, AMPD3, ATF3, BASP1, BEX4, BMERB1, BMP2, CADM1, CAMK2N1, CD163, CHI3L1, CSRP1, CST3, CTSB, DUSP4, DUSP5, EDN3, EGR1, EPHA4, FAM107A, FTH1, GABBR2, GADD45A,
GDF15, GREM1, HMGA2, HMOX1, ID1, IGFBP3, ITM2A, KCNJ2, MMP9, MT1X, NDN, NRCAM, NRN1, NTRK2, PEBP1, PLVAP, PTPRO, RGS1, RND3, SIK1, SLC20A1, SLC27A2, SLC2A3, SLC4A4, SOD2,
SPP1, SQSTM1, STAT1, TBX3, TCIM, TENT5A, TGFBI, THBD, TPBG, TSPAN13, VEGFA, ZW10

Down-regulated or lower (28):
RARRES2 PRKCA CSTA RAD51C SNX7 MYRF CEACAM7 PDZK1IP1 KCTD12 WT1 PEG10 SEMA3C TPM1 GPC3 PLAT HOXC6 TSPAN12 MSH6 SGCE FOXJ3 ITGB1BP1 MAMLD1 TUBB2A SORL1 FABP6
ZNF185 HOXB6 PDGFD
